# Cortex RNA M49 Module (Plum2) PMID26900923

Organism: Mus musculus
Source: Enrichr library HDSigDB Mouse 2021
Set type: gene signatures collected for Huntington's disease research
Resource: https://www.hdinhd.org/

Genes (56):
Irf2bp2, Pnrc1, Gcc1, Ctdsp2, Sft2d1, Il10ra, Nr4a2, Irs1, Rbm24, Maml1, Phf13, Mier3, Rnd3, Foxn2, Inhbb, Otud1, Tnfaip3, Rad54b, Zglp1, Flvcr1, Ppm1d, Siah2, Sde2, LTO1, Topors,
Adcy7, Taf5, Msantd1, Ift54, Msmo1, Plk2, Sqle, Riox1, Esco1, Zmym5, Sc5d, Pla2g4c, Klhl21, Armc7, Dnd1, Rilpl2, Cops7b, Cldn15, Tatdn2, Edc3, Elf2, Hmgcr, Rasl11a, Cnnm4, Zbtb9,
Zcchc2, Tsc22d2, Hsd17b7, Spry2, Nfil3, Rbm15

Study: PMID:26900923
